Organism: Homo sapiens
Source: Harmonizome dataset Tahoe Therapeutics Tahoe 100M Perturbation Atlas
Set type: drug perturbation
Association: gene-drug perturbation associations by differential expression of gene following drug perturbation
Measurement: gene expression by RNA-seq

Increased expression (100):
AREG, SLC2A3, CCNL1, ZBTB20, POLR2A, EIF4A2, PCBP2, EDN1, CPOX, KLHL24, CCN2, ATP5F1B, NEK7, ZNF292, RB1CC1, PPP2R2A, ADAM17, ECT2, TMEM41B, NKTR, CHD1, BIRC2, CEP95, YTHDC1, ERRFI1,
LUC7L3, ATP11A, MATR3, WDR43, PUM2, TXNRD1, PNN, BCAS3, CEP192, PCM1, CDK19, MLLT10, COG5, XPO1, TBK1, BLTP1, MIS18BP1, EGLN1, OXR1, UBC, CXADR, SREK1, RBM25, TPR, MED13L,
PREPL, CAMKMT, UBA6, MON2, ADAM9, PNISR, NCEH1, EPHA6, THOC1, OGA, ETNK1, VAPA, RPL4, THOC2, RNF145, QKI, BCLAF1, PDK4, PLK2, SMC4, PALS2, FER, NCOR1, ANKRD36, LRP6,
POLR2B, FXR1, TENT4A, ATP11B, RBM39, TFG, TOP2A, PSME4, FBXL20, SEC31A, U2SURP, KIF5B, ARHGAP12, DHX29, SUCO, BIRC6, KDM6A, ARL5B, PHLDA1, PABPC1, CRISPLD1, RPRD2, PHC3, SLC49A4, TNRC6A

Decreased expression (100):
- GAPDH (glyceraldehyde-3-phosphate dehydrogenase)
- SEMA3A (semaphorin 3A)
- HMGA2 (high mobility group AT-hook 2)
- SCD (stearoyl-CoA desaturase)
- NLGN1 (neuroligin 1)
- VIM (vimentin)
- HSP90AA1 (heat shock protein 90 alpha family class A member 1)
- ACTG1 (actin gamma 1)
- TMSB10 (thymosin beta 10)
- PCDH7 (protocadherin 7)
- PDE4D (phosphodiesterase 4D)
- PTMA (prothymosin alpha)
- SERPINB2 (serpin family B member 2)
- EHBP1 (EH domain binding protein 1)
- HSP90B1 (heat shock protein 90 beta family member 1)
- ASPH (aspartate beta-hydroxylase)
- PITPNC1 (phosphatidylinositol transfer protein cytoplasmic 1)
- TPT1 (tumor protein, translationally-controlled 1)
- ROBO2 (roundabout guidance receptor 2)
- NHSL1 (NHS like 1)
- HSPA5 (heat shock protein family A (Hsp70) member 5)
- RPS8 (ribosomal protein S8)
- YAP1 (Yes1 associated transcriptional regulator)
- ERO1A (endoplasmic reticulum oxidoreductase 1 alpha)
- LRRTM4 (leucine rich repeat transmembrane neuronal 4)
- CANX (calnexin)
- ZNF804A (zinc finger protein 804A)
- SEMA3C (semaphorin 3C)
- BCHE (butyrylcholinesterase)
- RASAL2 (RAS protein activator like 2)
- MMP12 (matrix metallopeptidase 12)
- INTS6 (integrator complex subunit 6)
- NAP1L1 (nucleosome assembly protein 1 like 1)
- CALR (calreticulin)
- MSRB3 (methionine sulfoxide reductase B3)
- TPI1 (triosephosphate isomerase 1)
- ERC1 (ELKS/RAB6-interacting/CAST family member 1)
- DST (dystonin)
- ANXA1 (annexin A1)
- CUX1 (cut like homeobox 1)
- MYL12B (myosin light chain 12B)
- CUBN (cubilin)
- SMURF2 (SMAD specific E3 ubiquitin protein ligase 2)
- MACF1 (microtubule actin crosslinking factor 1)
- ADIPOR2 (adiponectin receptor 2)
- ENO1 (enolase 1)
- GNB1 (G protein subunit beta 1)
- RPL23 (ribosomal protein L23)
- S100A10 (S100 calcium binding protein A10)
- TFPI (tissue factor pathway inhibitor)
- DPYD (dihydropyrimidine dehydrogenase)
- HSPD1 (heat shock protein family D (Hsp60) member 1)
- RPS6 (ribosomal protein S6)
- RPS3 (ribosomal protein S3)
- TPM4 (tropomyosin 4)
- MTAP (methylthioadenosine phosphorylase)
- RAB7A (RAB7A, member RAS oncogene family)
- HSPB1 (heat shock protein family B (small) member 1)
- HSP90AB1 (heat shock protein 90 alpha family class B member 1)
- ANKS1B (ankyrin repeat and sterile alpha motif domain containing 1B)
- DTNA (dystrobrevin alpha)
- RIMS2 (regulating synaptic membrane exocytosis 2)
- HMGA1 (high mobility group AT-hook 1)
- PTGES3 (prostaglandin E synthase 3)
- GNAS (GNAS complex locus)
- ALDH1A1 (aldehyde dehydrogenase 1 family member A1)
- GCG (glucagon)
- LDHA (lactate dehydrogenase A)
- RPL35A (ribosomal protein L35a)
- TAS2R14 (taste 2 receptor member 14)
- IFIH1 (interferon induced with helicase C domain 1)
- AKAP12 (A-kinase anchoring protein 12)
- L3MBTL4 (L3MBTL histone methyl-lysine binding protein 4)
- VTI1A (vesicle transport through interaction with t-SNAREs 1A)
- ASAP1 (ArfGAP with SH3 domain, ankyrin repeat and PH domain 1)
- RPL37A (ribosomal protein L37a)
- KCNQ5 (potassium voltage-gated channel subfamily Q member 5)
- IMMP2L (inner mitochondrial membrane peptidase subunit 2)
- NAV3 (neuron navigator 3)
- ZSWIM6 (zinc finger SWIM-type containing 6)
- LPP (LIM domain containing preferred translocation partner in lipoma)
- LRRC23 (leucine rich repeat containing 23)
- DIP2B (DIP2 acetate--CoA ligase B (putative))
- ITGB1 (integrin subunit beta 1)
- RPS27A (ribosomal protein S27a)
- CCND1 (cyclin D1)
- BABAM2 (BRISC and BRCA1 A complex member 2)
- CEP112 (centrosomal protein 112)
- TBL1XR1 (TBL1X/Y related 1)
- CDH12 (cadherin 12)
- MTHFD1L (methylenetetrahydrofolate dehydrogenase (NADP+ dependent) 1 like)
- RPL34 (ribosomal protein L34)
- SPDYA (speedy/RINGO cell cycle regulator family member A)
- PA2G4 (proliferation-associated 2G4)
- CMIP (c-Maf inducing protein)
- RPL26 (ribosomal protein L26)
- EIF4G3 (eukaryotic translation initiation factor 4 gamma 3)
- PRDX1 (peroxiredoxin 1)
- DCBLD2 (discoidin, CUB and LCCL domain containing 2)
- S100A6 (S100 calcium binding protein A6)

Gene set: Fulvestrant_A-427
Fulvestrant perturbation in A-427 cell line (Tahoe Therapeutics)
